Organism: Homo sapiens
Source: Enrichr library Sciplex Drug Perturbation Signatures 2025
Set type: genes differentially expressed after treatment with a drug or compound
Resource: https://jaspar.elixir.no/

Up-regulated or higher (500):
S100A10, CRIM1, EEF2, AHNAK, ANKRD28, LRRC58, WDR45, ABHD18, SYT1, PTPRG, RPS18, KHDC4, GDF15, ZNF217, NBEAL1, PLEC, UBE2E3, LATS2, TPT1, GSPT1, HSPB1, KRT8, GOLGA8B, DSPP, KRT10,
PSMD1, ARHGAP24, JAK1, RPL13A, SLC7A2, SHISA9, JARID2, TAF7, TMEM127, DOK7, TMEM164, WWTR1, SDC4, JUP, RBM39, APPBP2, DDX5, YWHAG, MXD4, NOS1AP, MRPL41, PARD3B, NRG3, EPS15, TNFAIP8,
JOSD2, E2F6, TMCO1, CLCN7, SYTL4, PSEN1, EML4, ELP2, CAB39, RPS16, ENPP1, MYOF, OGA, CCDC159, PSMB5, H2BC8, NR4A3, HACD2, ARID4A, HS3ST3A1, SEC62, AHCYL1, TOB1, GIPC1, ALCAM,
PGR, ROCK2, PTPN21, ROBO1, TXNIP, ZNRF1, SCUBE2, NPM1, RBPMS, ESYT2, MSI2, PPT1, PCED1B, CLIP1, CLIC4, NCKAP5, CNOT6, RAB31, PAWR, CMTM6, TPD52, ATP5F1A, CD164, ARHGDIA, ITGA2,
HLA-E, CLDN4, MLPH, ADAMTS19, PSPC1, VPS4A, PSMB1, CELSR1, LITAF, LARP4B, SLC26A2, CSNK1A1, RBMX, MTMR1, NRCAM, HRNR, MYL12B, BAZ2A, PSMD4, STARD13, COL5A1, SPIRE1, PPP2R5E, NMD3, DYRK1A,
RBBP7, BTBD9, TMEM59, TUFT1, RPL15, TMEM150C, CADM1, GNS, TERF2IP, INPP5A, EZR, TPM4, SLC71A2, USP54, BLVRB, HIVEP3, NCK1, GRTP1, GPR107, SPTBN1, SRP54, RPLP0, PIP5K1A, VEPH1, SLC25A29,
COPA, TBC1D9, CRIP2, INTS1, MAVS, H4C8, ANXA2, FNDC3A, CTNNA3, YPEL3, GOLPH3, SGMS1, PPM1D, FOXK1, EIF2AK3, SLC2A1, ARF1, GPC6, RALGAPA1, WNK1, MALRD1, PTPRK, RPL5, SMIM14, BICDL1,
COL4A5, ARF4, PBX1, TALDO1, QRICH1, RALGAPA2, PTPN12, TMEM64, ITPRID2, PIEZO1, KDM5B, CCDC170, STK24, SLC12A2, DLG5, PHAX, HERC4, TRPM7, LMNA, RASSF8, ANLN, FLNB, TLK1, ZFP36L1, LRP1B,
SQSTM1, ITSN1, RPL36, ARSD, PRSS23, RHOB, ACER2, SNX29, INTS7, DUSP16, ERBB3, ZNF710, PATJ, TTC3, DAND5, COL12A1, FBXO34, ERRFI1, PRR11, DNASE2, SPTSSB, CORO1C, GINM1, UBE2H, RHPN2,
MIB1, GLCCI1, PXDN, FLII, GORASP2, ARSG, BCAR3, KIF16B, MYO9A, TMC4, PREX1, CXXC5, KLF6, WIPF1, YTHDC1, MYADM, COBL, FUT9, TRIM24, LZIC, MGA, ARIH1, HSF1, FTL, RACK1,
CCM2, AURKA, RAB11FIP1, OSBPL9, EPB41L5, NPEPPS, NCEH1, INSR, SLC25A21, EVL, EIF3H, DOP1B, GULP1, ARMH4, KDM6A, TOM1L1, CRACDL, RPS6KA3, CDSN, SECISBP2L, MED13L, PPP1R13B, ATP9A, ARL15, BCAS3,
MYL12A, SFXN1, FZR1, MAGED2, KHSRP, RNF150, KAT6B, RGS6, MACC1, ZBTB43, SLC38A1, BAZ1B, AOPEP, COL18A1, FNBP1, BTBD2, LARP1, PSMA5, SESN1, CNKSR3, MIDEAS, MCCC2, COMMD1, PGCKA1, ATP6V1D,
PDXDC1, NXNL2, SYDE2, MYO16, KLHL24, HIBCH, PKN1, SGPP1, PJA2, ATOSA, TRMT112, NRAS, METTL6, USF3, SMARCA4, YWHAZ, MARK2, RPL19, RPS6, RPL34, BCAS4, CLOCK, RAB10, PTBP3, SACK1B,
SLC24A3, KIF13A, FOXA1, SIPA1L1, ZDHHC9, SOS2, PITPNC1, NEBL, PARD6B, CSRP1, FBXO33, NRP1, TACC1, SEMA3B, SPTAN1, ULK1, ACTR2, LDB2, WEE1, VPS13A, FOS, ATP7A, SUFU, NPAS3, TBX2,
WDR59, CTNNA1, N4BP3, DPH6, LSR, CLTA, PARP8, DIP2B, NSUN3, REPS1, SLC38A9, ZNRF2, ATG7, NFX1, RNF19A, SFXN2, CMBL, PLXDC2, RPS27, NECAB1, ABHD2, PIK3R1, SOS1, IP6K2, VPS45,
WIPF2, NEDD9, SUMO2, RIC1, ERBB4, PABPC1, LOC102724023, RBM3, YME1L1, RGS17, EYA3, BCKDHB, TNRC6B, BMPR1A, MDM2, CDC42BPB, PRKAR2A, B4GALT1, BRWD1, DENND4C, PLEKHA6, EXOC4, SLC9A2, ARL3, RRP1B,
ITGB4, PAN3, ITPKC, TFF3, SPRED2, BTG1, PHACTR2, LEPROT, DCDC2, RPS27A, TRERF1, RPL21, KLF7, STC2, HS6ST1, AURKAIP1, ENAH, UBR4, PLIN3, ERBIN, HNRNPD, ZBTB10, SLC39A6, PTPN14, PTMA,
CTBP2, PSMD6, SDK2, SSBP4, FBXO22, TIPARP, QKI, BRAF, TMEM117, DCBLD2, DEGS2, KCMF1, ZNF609, CSDE1, OSBPL10, CALCR, KPNA3, NUCKS1, EEIG1, LMCD1, LMNB2, XIAP, CD2AP, CTNND1, H2AC6,
ITPR2, TRAFD1, KIAA1217, FHL2, PRSS8, ANAPC16, RPN2, CST3, CEMIP2, SULF2, MAST2, SPG11, TIMP3, ADCY1, FNDC10, LARP1B, JMJD1C, MBNL2, SLC38A2, MACROD2, TACSTD2, RFX3, UBTF, RPS8, MYO1E,
SP8, PDPR, SSH1, RPL35, ATG2B, LARGE1, MYLIP, FAM120B, ELOVL2, STYXL1, PDCD4, BASP1, IGDCC3, SLC35E2B, TSPAN14, ELAPOR1, NR3C1, PCGF3, DOCK6, ABHD11, CDK19, CLDN3, SEMA3C, UBE4A, POMT1

Down-regulated or lower (500):
SETD3, EMCN, USP32, EEF1D, GSE1, PKM, SNRPB, SNX8, SCYL1, SCFD2, BCAS2, ARTN, ASH1L, CAMK2G, NUP214, EZH2, ATAD2, ANP32B, RARG, ASCC2, CLNS1A, ANKRD17, KATNIP, CCDC137, NANS,
DNAJC1, SON, EIF2S1, HSP90AB1, HSPA9, PPP6R3, NUP155, EPS8, KSR2, GFPT1, HSP90B1, ESR1, SYNE2, HSP90AA1, NT5C2, SNRNP200, ATE1, TAF15, EMP2, RPS6KB1, MCC, TUBD1, MORF4L1, TK1, ATP6V0E1,
GNAQ, CUX1, ZFAND3, ADNP, BMP7, ROCK1, ATXN7, UBR5, SUMF1, GFRA1, ZMYND8, HAT1, BRMS1L, COX6C, LCOR, RBM14-RBM4, SLC38A10, STAT5B, TTLL10, GMPS, SDK1, SYNGAP1, ZNF106, PAAF1, SFTPA2,
PRKCE, TCF7L2, CADPS2, MPP2, PPFIA1, IRS1, PKN2, BDP1, PHF21A, FCHSD2, PRRC2C, POC1B, IGFBP5, XPO4, RNF115, TRIM56, CHD1L, ENSA, TAPBP, EIF5, GOLGA1, HMGB1, EHBP1, POLE2, VARS1,
GATAD2B, EIF4G3, KRT18, DLGAP3, SCRN1, KCNMA1, HECW2, ZBTB35, AP3D1, MTHFD1L, RPL32, GRINA, MAN1A1, RTN3, RAD51B, TOP1, GPATCH8, ADAR, TAC4, NUP210, SPPL2A, HDHD3, SERPINA2, FANCA, PTPN3,
STRN3, ASCC3, KIAA1958, SAP130, NUP160, SSR4, ARHGAP35, STIP1, TSC22D1, PMEPA1, MYO5A, TANC2, MPZL1, TICRR, SIN3A, YLPM1, BRIP1, MAP3K1, SAMD12, NR6A1, C2CD3, REEP3, PRPF3, AP1M2, PAFAH1B1,
H2AZ2, UBAP2, TPI1, SLC7A1, ZER1, ZHX2, PPP4R3B, FANCI, SLC27A4, STAT1, HNRNPU, ATG5, DYNC1LI1, NINL, AKAP13, CHD9, NAA25, CKAP5, RBM33, PARP14, METTL8, ATF7IP2, LY6E, E2F3, RARS1,
DTNA, SLC44A1, FTH1, DICER1, CSE1L, NFATC2IP, FAF1, UGDH, EIF4G1, SCAF11, FAM222B, SF3B3, SHROOM3, PRKCA, NCOA1, UBC, OSBPL1A, DCTN5, TFDP2, NBAS, ERO1A, MED12L, NRF1, MIS18BP1, INPP4B,
MACROD1, ABCA2, HEATR6, KDELR1, XPOT, HELZ2, MAPK1IP1L, SNRPA1, OLA1, UBE2E1, ELF2, IRF2BPL, UBL4A, SUPT3H, NCOA3, BZW2, ANKFY1, PPP4R2, NOL11, BIRC6, MAST4, AGAP1, DNMBP, IFI6, NEDD4,
MCM4, HNRNPR, NHSL1, TMEM260, ARFGAP1, RBM17, CDKAL1, PARD3, NUP153, ZNF638, TBC1D5, SS18L1, CYRIB, SMYD3, SPAG9, ZNFX1, CBX5, PRRC2B, THOC2, SCD, NRIP1, TUBA1B, ENO1, DHX9, TIAL1,
PTK2, TRIP11, FAU, CAMSAP2, MAP3K20, TOP6BL, ELOF1, SRSF4, ZFYVE28, TAF3, SIL1, SNX5, RANBP17, THSD4, USP15, BRCA1, ISG15, DIAPH1, GNGT1, WWOX, AK1, TBC1D32, AREG, DENND1A, PSMD12,
COPE, GGA2, RPN1, NIPBL, SEPTIN9, CD63, GPS1, SND1, SUPT16H, RFWD3, SRPK2, DARS2, DCAF7, TCERG1, ATP11C, SMCHD1, CEP350, GDI2, RPS7, MRTFA, ZNF652, DTD1, GSK3B, DDX56, MACF1,
PPM1E, DYNC1H1, MBD5, SKA2, PACS1, RCC2, EIF3K, INTS8, NHP2, NCOR1, XXYLT1, TMEM178B, LRPPRC, MCU, FUT8, ST3GAL3, OCIAD1, ITFG1, SRRM2, UBA52, HIVEP1, FUS, ACACA, FANCC, PTPN11,
RAB3GAP2, TP53, VDAC2, ACSL3, SIDT1, ABL1, SLTM, LGALS3BP, ZC3H4, HSPD1, TUBB, POLK, H3-3B, PUM2, YBX1, NDUFS1, ZNF367, UBE4B, MAP4K3, TET2, PDE8A, TIAM1, PTGES3, MAP7, ZNF75A,
EIF2AK2, HDAC8, CA4, SLC4A7, KRT80, RGS3, KIAA0319L, CNOT4, ZNF292, RPL30, CEP128, BTBD7, UNK, WDHD1, TMEM245, WWC1, SET, TMOD3, KIAA1671, EEF1B2, PTBP2, PBX3, RREB1, SLC25A1, XPO5,
CENPP, ATG10, TTC19, KPNB1, SFXN5, SRRM1, HNRNPAB, DPY30, BPTF, MAGI3, AFG2A, GATA3, CHURC1, SETD2, ANKRD11, RNF121, TNPO3, DGKH, GPHN, XBP1, EIF3A, HECTD4, PLCB1, MED13, MRTFB,
MASTL, CPSF2, GRHL2, DNM2, IQGAP1, PPP1R12A, EPHA6, XRCC5, TAOK3, KAZN, RPL23A, RPS5, RIGI, TRAPPC9, FER, TATDN1, CDK13, GREB1, PUM1, DNA2, FMN1, PDSS2, ZFAND6, HNRNPA2B1, LOC112694756,
FAM20B, CCND1, SMARCA5, VTI1A, HLCS, ALKBH5, ENOSF1, UBE2Z, SMG7, RGS12, IFI27, TTC28, LDLRAD3, SIPA1L3, PLCH1, RNASE12, GTF2IRD1, NME1, TTF2, TASOR2, EEA1, ZXDC, FGF13, GRB2, SMG6,
XKR6, POLA2, TASP1, PIGL, GAPDH, ATP8B1, MDN1, MRC2, MRTO4, PRKDC, ATP5F1B, DTNB, PARP9, TRIM28, CA12, TOPBP1, CFAP44, DSCAM, CHCHD6, FGF12, CAPZA1, ZNF804B, TFRC, SMG1, TRIO,
PLEKHA7, CD151, FARSA, ADIPOR2, IARS1, TIAM2, POLR2L, SMURF1, MTMR3, IDE, SPATS2, ALMS1, CLTC, POTEF, TAF2, SMC4, ZDHHC20, BAZ2B, NUMA1, SAPCD2, UGGT1, GGNBP2, KRT19, METTL2A, LPP

Gene list: MCF7 AZD1480 100NM 24H
